Set: SA-1455938
Species: Homo sapiens
Database: Harmonizome dataset LINCS L1000 CMAP Chemical Perturbation Consensus Signatures
Set type: small molecule perturbation
Association: gene-small molecule associations by differential expression of gene following small molecule perturbation
Measurement: gene expression by L1000 assay

Decreased expression (2):
RNF167, MT2A
